HMBOX1
Homo sapiens, CM4AI KOLF21J CRISPRi Gene Perturbation Atlas, Harmonizome

Up-regulated genes (259):
SRPK1 ARF3 SULT1A4 LIPT2 LOC124906010 GPR4 OR2F1 CD200R1 TSN SMIM38 ZNF20 ZNF560 SVIP PDE1B ERAP2 RBM44 ARSF RSPH6A TTC19 CPA5 CD1C OCM ZNF608 TFCP2 COX6A2
ELOA TRPM8 ABRACL MED23 MLLT3 MACROD2 ZNF10 AKR1D1 BCAS1 CEBPE LY6G6D MAMLD1 VSTM1 RAB13 CDKN2C BOC DRD3 LOC124901449 CFHR3 G6PC3 SERINC1 IRX5 IGSF23 ZNF835 MIF4GD
NOD2 MAJIN ZC2HC1B C10orf105 GOLGA6L10 TMIGD2 FOXA2 FKBP7 STING1 ZNF99 WDR13 TNR SAXO4 FAM151A LSM12 GLYAT MYH7B NEU4 DERPC TRAM1L1 GABRR1 PRSS50 ZNF436 GALNT5 FGF3
OR52E5 F2 C19orf85 ANO3 DSTN CAPZB TRIM60 APLNR CFAP107 ALDH3B1 CALHM5 SLC13A2 CLSTN2 CDH9 STC1 TMPRSS6 KCNJ1 OLAH RPE65 MINAR2 CTAGE15 TBPL2 COX7A1 RORC SH2D6
HACD1 BMX GADL1 AGT PSG3 AMER3 SASH1 ARRB1 CLXN UPK1B SHMT2 PNLIPRP1 COL11A1 APOB NOTCH2NLB FLT3LG GPR50 IER5L ACSM2A KITLG PPDPFL C11orf91 DLX6 NAA11 MTFR1L
GOLGA8J PIK3C2G RHD ZNF23 PM20D1 PF4V1 RTL5 ZNF574 CARD18 GHRHR PLA2G12B CMTM2 CXCL16 TSPAN32 CXCL13 IL5 TERB1 P2RY6 GJA9 ARMCX4 ADAM18 ADAMTS9 ZNF705A DRP2 WNT4
PIWIL1 RBP3 TCF23 ATP6V0D2 TPTE TRPV3 SPAM1 SLC46A3 GBP4 RNF227 REN S100Z ZSCAN23 SUGP1 GSC2 NRROS FAM240A CXCR5 CELA2A CELSR1 ISL2 STX11 LRRIQ4 EXOC8 PPP1R13L
MSANTD3 SHC4 TTC22 KLK7 C7 KANK4 HS3ST1 UNC93A ALPG ARL5C KLHL34 GABRA1 POU3F3 EXOC1L USP26 GIPC3 TRIM65 PRR22 LCN15 SNX1 ABCA9 LVRN PNOC MUC19 MAGEB17
RGS8 VDAC1 MZT1 CD244 PRDM12 MMP14 C6orf132 GOLGA8R NIM1K PNLDC1 LRRC3C IZUMO1 BHLHA9 CAPN11 ZNF503 CFAP276 SMCR8 TM6SF1 SDS GBX2 DUSP10 ZNF648 NHLRC4 MAB21L4 PRM1
PPM1G GALNT15 DBR1 C1orf216 NTSR2 CD52 ANKRD55 APOLTP SEL1L2 PPP1R9B IGSF6 NUGGC SIPA1 OR4D2 VCAM1 RHOJ HRH1 OR9H1 TRAF1 OR8D1 PI16 IAPP GATA2 CATSPER3 GMNC
RASGRP3 ARR3 KCTD20 PPM1B KLF4 INCA1 CPLX3 TRIT1 MYO1H
